# SA-247508

Organism: Homo sapiens
Source: Enrichr library LINCS L1000 Chem Pert Consensus Sigs
Set type: genes differentially expressed after treatment with a drug or compound
Resource: https://maayanlab.cloud/sigcom-lincs/#/Download

Up-regulated or higher (245):
ABLIM1, ACAT2, ACSL1, ADAM17, ADGRG2, ADGRL2, ADM, AKR7A3, AKT3, ALB, ALDH7A1, ANP32E, ANXA6, APH1A, ARHGDIB, ARHGEF40, ARIH1, ARMC1, ATP11B, ATP8B1, AUTS2, AZGP1, BCHE, BHMT, BHMT2,
CA12, CA9, CACNA2D2, CADM1, CALCA, CALML5, CALR, CASP2, CAV1, CD36, CDC25B, CDH3, CDSN, CEMIP, CEP57, CHD7, CHEK1, CHN1, CILP, CITED2, CNN3, COL1A2, COL2A1, COL9A2, CORO1A,
CRABP1, CSRP2, CXCL12, CXCL14, CYB5A, DCPH1, DCT, DHDDS, DHRS2, DIP2A, DLK1, EIF2S3, EIF5A, ELF5, ENAH, ERAP2, FABP4, FABP7, FAM3C, FASN, FBXW12, FGFR1, FLG, FMO1, FNDC3B,
FOXJ3, FST, FSTL1, FUBP1, FZD6, G0S2, GALNT6, GAS1, GGH, GH1, GINS4, GLS, GNG12, GOLGA8A, GPATCH8, GSTA1, GYPC, HACD3, HAPLN1, HAUS2, HCLS1, HELLS, HILPDA, HMGCS1, HNRNPL,
HOPX, HOXB6, HOXB7, HPGD, HPX, HSD17B7, HTRA1, ID4, IDI1, IGFBP4, IKBKE, IKZF1, IL11RA, IL1RAP, IL2RB, IL7R, ITIH1, ITK, ITM2A, KANK1, KCNJ16, KCNK12, KIF14, KRCC1, KRT14,
KRT23, KYAT3, LBH, LCK, LHFPL6, LRRC37A3, LSS, LY6D, LYPD1, MCCC1, MCM6, MFAP2, MME, MSMO1, MXI1, MYB, MYBL1, NAV2, NFIB, NHERF1, NKG7, NLRP2, NOTCH2NLA, NPIPB3, NR3C1,
NTS, OXTR, PACSIN2, PADI2, PAK4, PAX5, PCK1, PDZK1, PEG10, PELI1, PFN2, PGAP1, PHLDA1, PIP, PLIN1, PLIN2, PMEL, POLE2, PRKAR1A, PRKCD, PRKD3, PRR11, PTCD3, PTPN7, RAB11FIP1,
RARRES2, RBP1, RCAN1, RCBTB2, RFTN1, RHOB, RHOBTB3, RND3, RNF128, RRAS2, RRS1, RUNX1, S100A7, SC5D, SCGB2A2, SCRN1, SERPINE2, SGCE, SH2B2, SKAP1, SLC1A4, SLC25A24, SLC27A3, SLC35G2, SLC38A1,
SLC39A6, SLC5A6, SMC1A, SNRPA1, SNX7, SORL1, SOX10, SSR3, STK10, TBL1XR1, TCF7L2, TENT4A, TFAP2C, TFF3, TMEM100, TMEM176A, TMEM45A, TNFSF10, TNS3, TOX, TPBG, TPD52, TRIM37, TRMT2B, TSPAN12,
TSPAN6, TUBB2A, TUBB2B, TXNDC9, TYR, TYRP1, UBE2C, UBE2G2, UBXN7, WEE1, ZDHHC6, ZIC1, ZIC3, ZNF160, ZNF395, ZNF586, ZNF611, ZNF665, ZNF721, ZNF91

Down-regulated or lower (245):
NTRK2, PSD3, COX7A1, TALDO1, MPP1, PRR15L, AXL, CKB, GUCY1B1, ACOT13, MLF1, PLAAT4, AHR, BBOF1, MAF, OLFM4, MSLN, GRIA2, CLEC7A, HLA-DQA1, ALDH1A2, GUCY1A1, PTGDS, MAGEA3, ZBED1,
ALDH1A1, HSPA1A, FUT9, DIO2, L1CAM, SERPINI1, DKK1, RAMP1, ASPN, PDE2A, HIC2, ADIRF, HPCAL1, CD38, SLC7A7, FN1, ASRGL1, KDM5D, ENPP2, ADO, TIMM8B, SFTPD, COBLL1, GSTO1, USP25,
FEZ2, ACSL3, EGR1, SCPEP1, AQP1, NPY, FBXL12, CSRP1, COLEC12, DRC8, ZDHHC7, CLIC4, AVPI1, MAPK6, SLC22A4, SHTN1, MRPL40, ITPRID2, NDP, MTUS1, REEP1, HLA-DMB, AMDHD2, ADAMTS1, DDX3Y,
C3, SERPINB6, EDNRA, ZNF365, MAGEA6, HMGA1, CD99, ENC1, TMC5, INSM1, PLN, CSGALNACT1, ZNF318, S100P, HSPA6, GDF15, STX18, ISL1, GLUL, MYL6B, ANOS1, SPOCK1, OAZ3, PI4KA, MPRIP,
RPS4Y1, SLC7A11, RARRES1, LIMCH1, COBL, ATP9A, CLIC2, GNAS, LAMC2, IGBP1, STX1A, ANXA3, JAG1, TJP2, MT1M, EPS8, GSTP1, DLX2, CFB, DNASE1L1, SYT1, PYCR1, NKX3-1, MITF, DNMBP,
EPCAM, SORBS1, ESD, AREG, FOXG1, CCK, MAFB, SFTPB, LDOC1, DNAJB1, RGCC, LMO2, DYRK4, DOCK4, SAT1, CST3, SYNGR3, PPP3CA, SH3BGR, CEACAM6, APLP1, SERPINA1, DEFB1, LDB3, RAB40B,
TPPP3, RIN2, CAP2, NRIP1, CLNS1A, CXCL10, ALDOA, PRAME, CFI, CLGN, CTSE, MAGEA1, SULT1A1, CNPY3, TGM2, GPNMB, TM4SF1, NRGN, G6PD, NUPR1, LAMA5, MAGEB2, LGALS3BP, ATMIN, SFTPA2,
MSX1, CDS1, CD74, BCAP29, HBD, HPRT1, TBX3, HOXA10, KYNU, LAMP2, FTH1, SLC6A14, SERPINF1, EIF1AY, DST, GPRC5A, PRPS2, MCTP1, GREM1, CPM, GULP1, C2, MDK, PCP4, HMOX1,
MVP, MMP7, MID1IP1, MYRF, PIEZO1, MAP1B, MANSC1, INHBA, MAN2B1, SOX9, ST18, SLC44A4, LPAR1, PALLD, AQP4, CTSH, GSTM3, APOD, LGALS2, COL10A1, HNMT, ARPP19, AFF1, USP9Y, CCL8,
IFI30, RAP1GAP2, LTF, CYP4B1, SCML1, PMEPA1, NUDT9, TNNT1, PFDN5, USP22, TPD52L2, TFEC, CCR1, TCIM, LAMB1, MAP7, NME4, DNAJC12, PLA2G12A, SLPI
